CPC013 MCF7 6H-BRD-K58547240-10.0
Homo sapiens, Enrichr library LINCS L1000 Chem Pert

Set type: genes differentially expressed after treatment with a drug or compound
Resource: https://clue.io/

Up-regulated or higher (35):
- ADRA1A (adrenoceptor alpha 1A)
- ANGPT2 (angiopoietin 2)
- ASRGL1 (asparaginase and isoaspartyl peptidase 1)
- ATP11B (ATPase phospholipid transporting 11B (putative))
- BAZ2A (bromodomain adjacent to zinc finger domain 2A)
- BBS4 (Bardet-Biedl syndrome 4)
- BRD3OS (BRD3 opposite strand)
- CCDC144A (coiled-coil domain containing 144A)
- COLGALT2 (collagen beta(1-O)galactosyltransferase 2)
- ENTREP3 (endosomal transmembrane epsin interactor 3)
- EPN2 (epsin 2)
- FAM234B (family with sequence similarity 234 member B)
- GBE1 (1,4-alpha-glucan branching enzyme 1)
- GRK6 (G protein-coupled receptor kinase 6)
- H2BC8 (H2B clustered histone 8)
- INTS9 (integrator complex subunit 9)
- KNG1 (kininogen 1)
- LILRB3 (leukocyte immunoglobulin like receptor B3)
- LOX (lysyl oxidase)
- LSM14A (LSM14A mRNA processing body assembly factor)
- MAP2K2 (mitogen-activated protein kinase kinase 2)
- MARS1 (methionyl-tRNA synthetase 1)
- MBNL1 (muscleblind like splicing regulator 1)
- MEIS3P1 (Meis homeobox 3 pseudogene 1)
- MIS18A (MIS18 kinetochore protein A)
- MTMR7 (myotubularin related protein 7)
- NBR1 (NBR1 autophagy cargo receptor)
- NCR3 (natural cytotoxicity triggering receptor 3)
- OTOF (otoferlin)
- PIGF (phosphatidylinositol glycan anchor biosynthesis class F)
- PLS1 (plastin 1)
- PNLIPRP2 (pancreatic lipase related protein 2 (gene/pseudogene))
- RPA2 (replication protein A2)
- SHTN1 (shootin 1)
- SSBP2 (single stranded DNA binding protein 2)

Down-regulated or lower (15):
BCLAF1, CCNB2, EGFR, ARHGAP35, FMO2, CCDC33, HSPH1, HEMK1, ABHD5, MELK, NALF2, ASMT, EVL, CACNB2, CNMD
